# Liver RNA M13 Module (Salmon) PMID26900923

Organism: Homo sapiens
Source: Enrichr library HDSigDB Human 2021
Set type: gene signatures collected for Huntington's disease research
Resource: https://www.hdinhd.org/

Genes (684):
PWWP3A, ANO10, TFCP2, COMMD10, PARN, CNP, UBOX5, HMGXB4, ZBTB37, VPS35L, MPPED2, LRRC18, ZNF513, BBS10, BCO2, GSDMD, TBC1D2, RPS6KA4, ZNF780B, GORASP1, EZH1, DNAAF8, TSR2, EXOC1, TAB1,
OSBPL7, ZBTB32, NOSIP, IFT70B, CALM2, EXO5, SEC22A, MCRIP1, KDF1, HNF1A, ABHD4, NMI, DHX58, MED9, CCDC17, SMYD3, LETMD1, G6PC3, FADD, TSLIG3B, SLC36A1, RAB40AL, SMIM7, CAPRIN2, IFT43,
PIGH, JRK, ZNF780A, RAB38, BCAT2, PGLYRP2, THAP3, PFAS, KIAA1328, POGLUT1, SNX32, JAKMIP3, SIX5, DMAP1, TMEM8B, TERT, FDXACB1, ZNF22, CALHM6, NAGK, TCEAL8, ZNF414, POT1, EML2, H2AC19,
SACK1F, MCRS1, SLC45A4, XYLT2, TRIM26, GPX6, IQCH, USP41P, LRRFIP1, RAB40B, TBCC, MRPL3, HNF4G, EXT2, ANGEL1, TADA2A, MOGAT2, RTCB, DNAAF4, ZNF235, CCDC30, ISG15, OXLD1, DNAJC8, CDCP1,
BLMH, ZNF629, FHIP2B, XIRP1, IZUMO4, EXOC7, LSM8, NFKB1, STRADA, UBE2L6, ZNF207, GTF2H4, NPHP3, METTL21A, NAT8, TMEM87A, ERMARD, BRD8, USP18, ZC4H2, ADAR, NOSTRIN, H1-0, PCED1A, LIPE,
CHURC1-FNTB, ACP3, MAGOHB, CNTN2, HERC6, LRRC20, NUDT2, INPP5E, STARD3NL, SMARCE1, ZNF784, PARP3, IPO11, GLB1L, XAF1, B3GNT8, CCDC191, MED16, ZMAT5, MZT2A, MANBAL, TIMM17A, KLHL17, FAM241B, ALKBH3,
RFESD, PTPN6, KBTBD3, ACOT6, SLC39A13, GPRASP1, ABHD10, CARD6, LYSMD4, ITGA7, VWA5A, PPP2R3C, H2AC18, PLEK2, BRF2, HSCB, GTF2A1, STN1, TTC21B, NUDT16, ANKUB1, PEX16, CCDC66, LRRC46, EGF,
B4GALNT3, PIGS, PRPS2, SLC68A1, CENPO, PRMT9, CHASERR, OASL, MTERF2, TM7SF3, EXTL1, ZMYM6, TAP1, LAD1, COXFA4L2, DCAF4, NAGLU, ZNF777, LYRM9, TCP11L1, SMYD5, TTC8, TATDN3, MCM8, DCTN6,
COG2, BTRC, TMEM67, BCL9, BBS4, GYS1, MKRN1, NLRX1, COIL, SLC6A4, CC2D2A, ZFAND1, ORC3, SLC39A3, PPOX, SRXN1, PGPEP1, ORC5, TRIM21, ARPIN, PRPSAP2, ARB2A, TLR3, TGFBR3L, DROSHA,
METTL15, RGSL1, HEMK2, NFKBIB, GEMIN8, MLKL, SUMF2, MTRF1, ARV1, ROBO3, POLM, GNAL, GBP4, SPRYD4, ZNF205, CFAP36, PARS2, DUS4L, IFT80, ROBO1, RTP4, OAS1, EXOC2, ADD1, GCC2,
CTSV, SUGP1, CCHCR1, DENND6B, ZNF18, SRRM4, CDNF, CDC23, LY6E, MZT2B, GTF2H2C_2, NUP37, PARP11, NMNAT3, PRKCZ, CNOT8, LGALS8, CRYBG1, STOML1, RPS6KC1, ZKSCAN4, GTPBP3, LYRM2, HEXD, IFT70A,
TAF1B, TADA3, CABIN1, IFT52, HUS1, FAN1, PPP2R1A, ANKZF1, PPCDC, CXCL11, PGBD1, ZNF446, GTF2H2C, ELP3, RFC4, PRELID2, PPP3CC, H3-3A, PGAP3, DCAF4L1, CHRM1, LIMK2, MLH3, NYAP1, POP4,
PEX3, CTPS2, ZNF3, HOMEZ, ZNF182, RNF34, SVBP, ZC3H12D, POLE, IFT140, MPPE1, PDLIM1, SLC25A40, ZNF362, ZNF593, PGBD2, NAT1, TRIM80P, TXNDC16, MSTO1, NUDT16L1, PSMB9, NEK4, DQX1, PIK3R4,
KAT5, BAK1, UBA7, NIPAL3, HLCS, PYGO1, PEX10, YPEL1, ODAD3, FAIM, ZNF202, CDC16, SGSH, CALM3, BCL2L12, VANGL1, CCDC71, POLL, TTF2, IFIH1, FNTB, BBS1, MFSD1, TUBGCP2, RRP1B,
COMMD5, DHX57, RWDD3, ARL13B, BNIP1, STAP1, ATRIP, DPF1, NWD2, SDR42E1, NEAT1, MAGED2, SRRD, IFT88, XAB2, WDR41, ZKSCAN5, TRDMT1, AASDH, SERPINB9, PACRGL, DYNC2I2, POLR3H, RAN, QTRT1,
CCDC90B, MNAT1, RFT1, DHX34, APH1B, TSHZ2, HDAC1, SMO, GAPDHS, RPUSD4, SMYD4, PARP2, TMEM177, ZNF878, BCKDK, NTAQ1, HJV, ELMOD2, ZKSCAN3, POLR2E, HAGHL, HARBI1, CC2D1B, UACA, ODF2L,
MPG, NUP42, DTWD1, POMK, ZFP64, RPUSD1, GATD1, DCAF4L2, NAT8B, DHX35, RCN2, ADCK1, TMEM230, POLD4, GBP7, WDR35, RIPOR2, WDR19, TMEM161A, PRKCI, PLSCR3, H3-5, VTI1A, H2BC11, INF2,
NSMCE1, MEIS1, CCDC62, NEIL1, CSTF2T, NAP1L3, AKAP7, ARMC8, STX6, FN3KRP, MKS1, CEP78, HAUS5, SLC25A26, ACCS, NAT2, VPS51, TMCO6, PLAC8, LRRC56, KATNB1, TRIM45, FAM228B, TUBGCP3, PHETA1,
TSTD3P, CCT6B, TRPT1, TRIM11, TCTN1, KRCC1, GTF3C5, GGT6, SLC60A2, PLGRKT, COPG2, SPNS2, TBC1D19, HDDC3, CNOT10, TSEN2, TPRA1, TYK2, ANKMY2, B4GALNT4, SHROOM1, VMAC, CCDC61, SMARCAL1, SHISA5,
PGGHG, ENDOV, CYP4F3, ZNF775, KLHL26, SYTL1, NECAB1, RNASEH1, CTSL, ZNF557, RPGR, DNAJC17, TRAPPC12, TEX9, WWP2, RBMX, CNNM3, SHTN1, GNPDA2, LRRIQ3, STAMBP, FANCE, RABL3, TAP2, LPIN3,
RXRG, RIOX2, SMIM29, CYB561D1, DCP1B, TEP1, RPAP3, SAXO6, LRRCC1, ANAPC4, DNAJC30, HEMK1, AP1S3, FAM219B, PARP10, SAT2, ZNF770, SSC4D, DET1, SLC2A12, CCDC59, NIPA1, HTATSF1, SNUPN, ZNF558,
DOLK, CD320, MTBP, NUB1, OGG1, RGS12, TRIM34, DELE1, CACNB4, TPM3, GTF2H2, MRPL44, LCMT1, CDK5RAP1, WDR24, CPAP, GIPC1, PTK6, RTTN, FAM161A, CCDC34, LIMS1, COLGALT1, GNG7, KCTD13,
SUPT7L, TMEM175, SIVA1, DNAJC28, TMEM209, CCNQ, PLEKHA4, MYH14, SIRAL2, VRK1, TFB1M, KCTD18, ZNF438, N4BP2L2, KCNN1, ANKRD49, THNSL1, BLM, CEP250, LIPT1, PMS2, SLC18B1, OSGEPL1, GNAT1, NUP107,
ATL1, TTC5, AGBL3, RBM43, GDPGP1, RAB40A, ARL14EP, ZCCHC4, KMT5C, PSPC1, KIAA1143, TRIM68, RPAP1, HEXB, TMEM237, SENP8, METTL15P1, HNRNPR, ENGASE, CCNG1, EEF1AKMT2, TTC33, NCMAP, MKRN4P, SAMD9L,
PPT1, SLC43A1, DUSP19, GYG1, TCEA2, RAB4B, CLK2, XRCC2, RECQL4, R3HCC1, FAM114A1, ZFP41, BCDIN3D, PLP1, RAB12, NPHP1, PATJ, ZNF518A, SGMS1-AS1, RPUSD2, APTX, CEP20, NUDT13, EID2B, IL33,
ZFYVE21, OCRL, TAPBPL, TRUB1, SNAPIN, NTPCR, B4GAT1, NEK3, GHRHR, SLC38A6, TRIM14, FUS, SEMA4G, SEPTIN2, LRSAM1, ANAPC2, PARP12, MTIF2, TP53I13, DMAC2L, CNTROB, KLHL31, BZW2, SCAPER, DDX60,
OXSM, STK11IP, ELAC1, SLC20A2, DUSP12, PRKAG2, PPP1R7, HSPBAP1, STXBP6, FBXL21P, ZER1, ABITRAM, ARAF, GANC, WDR5B, ST6GALNAC6, ACP2, CAMKMT, WDR11, FAM3A, RECQL5, MYH10, PLA2G15, TIMCC, INAFM1,
DNTTIP1, RBBP9, ZNF518B, RTEL1, BLOC1S5, PYROXD1, DENND4B, RGL3, UNK

Study: PMID:26900923
